# CDK8_knockdown_161_GSE38061

Organism: Homo sapiens
Source: Harmonizome dataset GEO Signatures of Differentially Expressed Genes for Kinase Perturbations
Set type: kinase perturbation
Association: gene-kinase associations by differential expression of gene following perturbation of kinase
Measurement: gene expression by microarray

Increased expression (300):
COL6A1, HS3ST1, LOC101927181, PLEC, CUEDC1, CDIN1, ANO1, CNTNAP3, SEMA3A, MELTF, NRBP2, SATB2, TNFRSF10D, PGM1, SH3BP2, PANX1, ZDHHC1, HLF, ST6GALNAC3, SLC43A2, TRIM47, TOM1L2, MAVS, RETSAT, DDA1,
MTCL2, SLC4A3, SLC16A5, EPN2, SLC38A10, ACTN4, ZNF276, SBF1, PLCG1, TP53I3, PANK1, EVPL, TNS4, LRRC41, RINL, CTDSPL, GRID1, EEIG1, CAVIN3, NECAB3, NFKBIA, RNF43, WIPI1, VASH1, FRY,
KCNC4, HS1BP3, SPSB1, MYO1E, PARP3, BAG3, NEBL, MUM1, ALS2CL, GLIS3, VSNL1, ATOX1, HR, SFXN3, TBC1D4, AP3B2, DALRD3, LTBR, SLCO3A1, MN1, SAR1A, MAPKBP1, CSF1, PGBD4, PIK3R1,
STARD3, SOX9, CLIC5, KRT8, LAMB1, SCAF8, ZNF385A, PTCHD4, ATP5MC2, GRK5, USP36, NBEAL2, SYCP2, TGFB2, SLC2A1, EXOC7, SULF2, CREB3L3, CDC42EP3, MAST2, PCDH1, MSANTD2, MYLK, ORAI3, INF2,
TNFRSF1A, KLRC3, B3GALT5, RFNG, JAG1, ZNF358, ZNF251, PTPN18, TMEM43, ARHGAP4, HDAC4, SMAD3, ZBED2, SUSD2, SLC4A5, ADORA2B, CACNA1A, EMILIN2, CST3, PRPF3, BMP4, ABLIM1, NCEH1, ZNF460, SLC52A2,
AK4, DNAJB1, ST6GALNAC2, TRIP6, CD74, PNPO, FAM131A, LYZ, APBB3, ATP6V1G1, LZTR1, OPLAH, ATP1A1, CLCA2, LAMA5, SRRM2, AP2B1, GPR135, MECOM, ADAM19, TM4SF18, SERINC2, KCTD13, ITGB5, GRIN2B,
LGMN, NHS, WNT16, ARHGEF10, KLF5, CDC42BPA, BCL2L1, IRGQ, NOP53, DOCK5, MMP14, PMP22, BRF1, NOL4L, FHIP2B, TOB2, IVD, BCAR1, VAMP3, TNFAIP2, RIMS2, MSLN, ITGB4, HEPACAM2, PLAT,
BSDC1, GSTK1, FAM120B, SIN3B, MORC4, ANXA2P1, INPP5E, KRT18, INPP5D, STAT6, PDE9A, PIP4K2B, TBX3, MARVELD1, RABGGTA, RNF207, SIX1, TINAGL1, DYRK2, SPPL2B, AKAP8L, GPR137C, KRTAP3-1, SLC27A1, NPAS2,
PPP3CA, KIAA0040, MRC2, MVP, CYP24A1, DHRS12, COPG1, HMOX1, COQ4, FOSL1, FAM27E3, DAP, VIM, ADCY7, CYP26B1, MKNK1, PITPNM2, DNAH10, ABCD4, PLXND1, CLIC2, TCF21, MYOF, ENO3, AXIN2,
MPRIP, A4GALT, CLCN6, PLCD3, GFPT1, PCED1A, SHB, LENG8, SELENON, CCN2, HSD3B7, PML, LHFPL6, MSX1, NADSYN1, MYD88, ZNF800, ARHGEF1, S100A6, NPRL3, RRBP1, TXLNA, ANXA2, SPEN, STAM,
SEMA4G, FAM222B, MYO1C, CUBN, CDC42BPB, WASF3, CYP4F3, JARID2, ZFP36L1, CASTOR1, ATOSB, CES2, KCNG3, LOXL2, BCL3, APOBEC3C, MOAP1, AKAP14, NCK2, ALAS1, S100A4, PER1, RNF213, FHL2, SCN2A,
WDR4, ABCA3, F3, AHNAK, NINL, PFKFB3, ULK3, TMEM91, CSTB, MSI2, PLK2, TM9SF1, CTSD, SNORA48, MED13L, SLK, SLC16A6, CPSF1, ADAMTSL5, CHRNA7, ANXA6, PRKAB1, DPRX, RFX6, AKR7A2

Decreased expression (300):
WWP2, ACP7, TRIB1, STRA13, POLE3, PPM1N, SSU72, COX6A1, BOD1, ANKRD22, PBX1, MED22, SPTSSB, TMEM147, HIPK2, LAMP3, POLR2G, FXN, NFIB, STK39, NDUFA6, ATP5PD, FEM1B, TMEM50A, ZBTB40,
CDPF1, FAM107B, PDP1, MED30, CSN1S2AP, MAPK13, HNRNPM, ACVR1C, ARRB2, MPI, RPUSD3, MPST, NPC2, MAL2, PRPF8, DUSP5, ITPR3, CYP4F11, ZNF268, LRRC1, AP2M1, EIF3G, AJUBA, GRHL2, SCNN1A,
RBBP7, VAMP7, GOLT1A, EBF2, RFLNB, HOXA1, OSBPL5, MYH15, CNTNAP1, STX3, EXOSC10, LYN, CAV2, TES, AFF4, SH3BP1, GGCT, HDAC1, FSD1, ATP5F1A, NDUFS2, NDUFB8, PHLPP1, SEMA6B, UNC13A,
CACUL1, GAS6, PPP1CA, EPN1, C1orf174, KYAT1, PNPLA2, PPP6R3, CYP2C19, H1-0, POLR3G, BRPF3, STARD7, RPS5, PPIE, BSPRY, TMEM102, PRSS8, KLHL12, FBXO25, TP73, AMMECR1, TCF7L2, CTC1, BCL7B,
YIPF2, C19orf48P, C19orf53, LAPTM4B, ZNF691, CKS1B, PSME3, CA12, DNMT3B, SMS, SELENOP, ERP29, MIR153-1, FUT1, TMEM258, ARAF, MPZL3, TSPAN18, SOX4, TTC39A, GTF3C2, ZNF283, EPAS1, CDC42EP1, SRSF9,
MCM4, TMEM156, CHMP4B, TPGS2, DCXR, KARS1, DYNC2I2, ZFP36, OR51B2, SUN2, WASF2, MRPL51, DMAC2, PMF1, DCAF12, EPHA1, GALNT18, ARTN, PLTP, HSD17B8, CHCHD6, PARD6B, ANP32B, MEST, TAF8,
PVR, HADHA, MICAL3, POTEA, RAET1E, MAPK3, NR5A2, TRIM66, BTBD2, MMS19, KLK10, SACK1D, PAIP2B, CAV1, POLR2H, SLC7A1, BACH2, MT1F, MID1IP1, NLE1, SORL1, ARID5B, CORO6, NFATC2, ANKS1A,
RPS18, ODAD2, CLPTM1, ANXA10, MAGI1, IMPDH2, TMEM97, ACTG1, TMED10, CFAP58, NUDT21, IER3, AKR1B1, GALNTL6, SDHD, REEP2, ATP5MC1, HDDC2, MAP7, FAM167A, MKX, SPRED2, ATXN7L3B, UTP4, DACT1,
MREG, DAZAP1, NGFR, KCNMB4, SPOP, SLCO4A1, SLC68A1, ATP5F1E, LINC02901, MACC1, AMPD3, AKT2, NOC2L, KSR2, ADGRE2, UBALD2, LSM12, CCAR2, CRYBG1, TMCO4, DOT1L, CTIF, CACNA1H, LIMA1, BRD7P3,
OLFM2, GDI2, LINGO1, AREG, KDF1, RFC5, SCLY, OR2B3, ITPRIPL1, TCOF1, AURKB, LIMK1, NECTIN1, PALLD, LRAT, JUP, ACVR1B, CPM, MRPS24, PPP1R13L, GSK3A, STOM, DCAF13, BUD23, JUNB,
POLR3E, SWAP70, CRACR2A, ZNF57, CARM1, PLP2, USB1, MYBL2, FLNC, TFRC, ZSWIM1, GPRC5B, ANKRD13B, H2AX, CHAF1A, RHNO1, EGLN3, F2RL2, PAAF1, CXXC5, MCMBP, SLC3A2, UCA1, OLFML2B, TRIM14,
AP1M2, SLC25A23, IRX4, RPS13, PWP1, IMPA2, HCFC1, GASK1B, ADM, APOBEC1, MTMR4, CHD3, NOLC1, KLHDC4, CDA, ID4, OSBPL10, APEX1, RAB11B, PHF21A, DHX30, RHOA, ANKRD40, HDGFL2, NAB2

Study: GSE38061
Link: http://www.ncbi.nlm.nih.gov/geo/query/acc.cgi?acc=GSE38061
